Gene set: BRD-A11087911_-666_MCF7_24.0_h_10.0_um
Species: Homo sapiens
Database: Harmonizome dataset LINCS L1000 CMAP Signatures of Differentially Expressed Genes for Small Molecules
Set type: small molecule perturbation
Association: gene-small molecule associations by differential expression of gene following small molecule perturbation
Measurement: gene expression by L1000 assay

Increased expression (81):
1060P11.3, ABCA8, ADO, AKR1B1, AKR1B10, AKR1C1, AKR1C2, ALDH1A1, ALDH2, APOD, BNIP3L, BTG1, CALD1, CCN5, CDK6, CLNS1A, COL9A3, COMP, CRISPLD2, CSTA, CXCL12, CXCL8, CYP1A1, CYP1B1, DDX17,
DSP, EAPP, ELF1, GAS1, GATM, GPC3, GPX2, GZMA, H2BC21, IGFBP3, IKZF1, IL2RG, INHBA, KLHL21, KRT14, KRT5, LAPTM4B, LTF, MAFB, MAN1C1, ME1, NKX3-1, PAK1, PCDH9, PEBP1,
PECR, PIK3R1, PIP, PLEKHB1, POLR2I, PPIF, PRDM2, PTGES, QDPR, RARRES1, RNASE4, S100P, SCGB1A1, SERPINA3, SERPINF1, SESN1, SLC19A2, SRPX, STAT1, TBCB, TCN1, TGFBI, TLE1, TNFSF10, TOMM34,
TRD, TSKU, TSPAN3, TSPAN8, TXNIP, UAP1

Decreased expression (85):
- ABCC4 (ATP binding cassette subfamily C member 4 (PEL blood group))
- ACAT2 (acetyl-CoA acetyltransferase 2)
- ADIRF (adipogenesis regulatory factor)
- APOLD1 (apolipoprotein L domain containing 1)
- ARG2 (arginase 2)
- ATP6V1D (ATPase H+ transporting V1 subunit D)
- BCAM (basal cell adhesion molecule (Lutheran blood group))
- BCL2L1 (BCL2 like 1)
- CANT1 (calcium activated nucleotidase 1)
- CAV1 (caveolin 1)
- CD200 (CD200 molecule)
- CD44 (CD44 molecule (IN blood group))
- CDC42EP3 (CDC42 effector protein 3)
- CDKN2C (cyclin dependent kinase inhibitor 2C)
- CHI3L1 (chitinase 3 like 1)
- CITED2 (Cbp/p300 interacting transactivator with ED-rich tail 2)
- CLIC5 (CLIC family member 5)
- CPE (carboxypeptidase E)
- CRABP2 (cellular retinoic acid binding protein 2)
- CRYBG1 (crystallin beta-gamma domain containing 1)
- CTBP2 (C-terminal binding protein 2)
- DAXX (death domain associated protein)
- DCHS1 (dachsous cadherin-related 1)
- DLC1 (DLC1 Rho GTPase activating protein)
- DNAJB6 (DnaJ heat shock protein family (Hsp40) member B6)
- EMP1 (epithelial membrane protein 1)
- EMX2 (empty spiracles homeobox 2)
- ENPP2 (ectonucleotide pyrophosphatase/phosphodiesterase 2)
- ESR1 (estrogen receptor 1)
- FARP1 (FERM, ARH/RhoGEF and pleckstrin domain protein 1)
- FHL2 (four and a half LIM domains 2)
- GABRE (gamma-aminobutyric acid type A receptor subunit epsilon)
- GDF15 (growth differentiation factor 15)
- GPM6A (glycoprotein M6A)
- GRB7 (growth factor receptor bound protein 7)
- GUSBP3 (GUSB pseudogene 3)
- HMG20B (high mobility group 20B)
- HOXB7 (homeobox B7)
- IER3 (immediate early response 3)
- ISOC1 (isochorismatase domain containing 1)
- KIF20A (kinesin family member 20A)
- KRT18 (keratin 18)
- LDLR (low density lipoprotein receptor)
- LOC100505650
- LY6E (lymphocyte antigen 6 family member E)
- MAGEA3 (MAGE family member A3)
- MAP7 (microtubule associated protein 7)
- MECOM (MDS1 and EVI1 complex locus)
- MEF2C (myocyte enhancer factor 2C)
- MPPED2 (metallophosphoesterase domain containing 2)
- MSLN (mesothelin)
- MUC1 (mucin 1, cell surface associated)
- MYBPC1 (myosin binding protein C1)
- MYOF (myoferlin)
- NPTX2 (neuronal pentraxin 2)
- PBX1 (PBX homeobox 1)
- PCK1 (phosphoenolpyruvate carboxykinase 1)
- PCLO (piccolo presynaptic cytomatrix protein)
- PCP4 (Purkinje cell protein 4)
- PEG10 (paternally expressed 10)
- PLEKHA5 (pleckstrin homology domain containing A5)
- POLG2 (DNA polymerase gamma 2, accessory subunit)
- PRKD3 (protein kinase D3)
- PTP4A3 (protein tyrosine phosphatase 4A3)
- RFTN1 (raftlin, lipid raft linker 1)
- RGS5 (regulator of G protein signaling 5)
- RND3 (Rho family GTPase 3)
- RTN1 (reticulon 1)
- SCGB1D2 (secretoglobin family 1D member 2)
- SLC5A3 (solute carrier family 5 member 3)
- SNCAIP (synuclein alpha interacting protein)
- SPDEF (SAM pointed domain containing ETS transcription factor)
- SPINK1 (serine peptidase inhibitor Kazal type 1)
- SPON1 (spondin 1)
- SYT1 (synaptotagmin 1)
- TDO2 (tryptophan 2,3-dioxygenase)
- TFF3 (trefoil factor 3)
- TMEM158 (transmembrane protein 158)
- TMSB15A (thymosin beta 15A)
- TNFRSF11B (TNF receptor superfamily member 11b)
- TNNT1 (troponin T1, slow skeletal type)
- TPBG (trophoblast glycoprotein)
- TYMS (thymidylate synthetase)
- WT1 (WT1 transcription factor)
- ZNF83 (zinc finger protein 83)
